Organism: Homo sapiens
Source: Harmonizome dataset CMAP Signatures of Differentially Expressed Genes for Small Molecules
Set type: small molecule perturbation
Association: gene-small molecule associations by differential expression of gene following small molecule perturbation
Measurement: gene expression by microarray

Increased expression (98):
ABCA7 ABCB8 AFAP1 AGTR1 AOC2 APOC1 APOE ARG1 ATN1 BEX1 C3orf18 CA4 CALCR CAMK2B CASP2 CEACAM21 CEP135 CLCN7 CPB1 CPS1 CYP26A1 DLX5 DSPP EFNB3 EGR3
EXOC6B FBXL7 FHL1 FOSL2 FRMPD1 FSCN1 GABRB2 GATM GLRA2 GRB7 GRM1 GRM6 HCAR3 HCFC1 HLA-DPA1 IL1R2 IMPG2 JMJD4 KCNN1 KLHL25 LEPR LINC00312 LINC00597 LOXL3 LZTS3
MAP2K5 MAPK11 MAPK7 MASP2 MAST3 MEAK7 MRTFA MSR1 MTMR8 MYO7A NCR2 NEUROD1 NFRKB NOS1 NT5M OR1D2 OR3A3 PARVA PBXIP1 PCDH7 PIP5K1C PLCB3 PTCRA RAB6A RBFOX1
RGS14 SAFB SFTPB SGCB SIK3 SLC67A1-AS SLC8A1 SMARCD3 STEAP1 SULT4A1 SYNC TAPBP TIMP4 TMCC2 TMEM63A TNFAIP2 TOX TRAF3IP3 TREX1 VDR XRCC6 ZNF34 ZNF76

Decreased expression (97):
ABTB2, ACSL4, ACTL8, ACTR8, ADAM15, ADAP2, ARHGEF26, BAGE, C6orf47, CAMK1, CAPG, CCDC186, CCDC85C, CCDC88C, CCDC9, CD79B, CD82, CD8A, CES3, CLIC2, CPPED1, CTDP1, CTSF, DENND2B, EGFL7,
ELOA2, ENTREP1, FAAP100, FAM131A, FBXL6, FBXO22, FLT4, FOSL1, FOXN2, GEMIN8, GFPT2, GJA9, GLS2, H1-3, H2AC14, H2BC11, HERC3, HOXC5, HOXD11, HSD17B14, IFI27, IFI6, IL17RA, INKA2, IRF2BP1,
ITPKB, KLK5, LARP6, LHPP, LHX6, LOC202181, MAP3K1, MCOLN1, METTL2B, MRNIP, MXD3, NEB, NME5, NPM3, NRSN2, OR7E156P, PCDHA6, PDK1, PIGL, PIM2, PMCH, POM121, PRPH, QSER1, RAC3,
RAI2, SAYSD1, SCGB2A2, SERPINA5, SH2B3, SNAI2, SNAPC2, SPACA9, TAF13, TAF15, TBC1D19, TCHH, TENT5C, TMEM120B, TMEM212, TNFRSF11A, TNFSF9, TNS2, TPCN1, TRABD, TUBA3C, UNC93B1

Set: verapamil-5387
